Gene list: estradiol_human_MCF-7 cells_GSE23610_ligand:131
Species: Homo sapiens
Database: Enrichr library Ligand Perturbations from GEO
Study: GSE23610
Set type: genes differentially expressed after treatment with a ligand
Resource: http://www.ncbi.nlm.nih.gov/geo/

Up-regulated or higher (359):
ABAT, ABCE1, AGR2, AGR3, AHSA1, AKAP1, ALYREF, AMD1, ANP32B, ARF6, ATAD2, B3GALNT1, BLVRB, BOD1, BOLA2, BRI3BP, BRIP1, C17orf58, C1QBP, C6orf141, CA12, CA2, CALCR, CAP2, CAV1,
CBX3, CCDC47, CCDC86, CCN5, CCND1, CCT2, CCT3, CCT5, CCT6A, CCT7, CDH1, CDK4, CDV3, CEBPB, CEBPZ, CELSR2, CHAC2, CHCHD2, CKS1B, CKS2, CMC2, CMSS1, COA4, COX6C, CSE1L,
CTPS1, CXCL12, CXXC5, CYC1, DAP3, DBF4, DCPH1, DCTPP1, DDX21, DDX39A, DEK, DEPTOR, DKC1, DNAJA1, DNMT1, DUT, DYNLT3, E2F6, EBPL, EEF1B2, EEIG1, EGR3, EIF1AX, EIF2S1, EIF3B,
EIF3D, EIF4A1, ELF1, EMG1, EMP2, ENOPH1, EPRS1, ERH, FABP5, FAM216A, FBL, FEN1, FKBP4, FOXC1, FREM2, GAR1, GARS1, GEMIN5, GFRA1, GGCT, GINS1, GINS2, GLA, GLRX2, GLRX5,
GMNN, GPD1L, GREB1, GTF3A, GTF3C6, GTPBP4, H2AZ1, H4C3, HACD2, HAT1, HAUS1, HDDC2, HIF1A, HIGD1A, HNRNPAB, HS3ST3A1, HSP90AA1, HSP90AB1, HSPA8, HSPB1, HSPD1, HSPE1, IARS1, IFI27, IFI6,
ILF2, IMP4, ISG15, ISOC1, JAK1, KARS1, KLF10, KLF4, KPNA2, KPNB1, KRT18, KRT19, LAPTM4A, LARP1, LDHA, LMNB1, LOC729680, LOXL1, LPCAT1, LYAR, LYSMD2, MAD2L1, MAT2A, MBOAT1, MCEE,
MCM2, MCM3, MCM6, MCM7, MED13L, METTL2B, MLPH, MPHOSPH10, MREG, MRFAP1, MRPL14, MRPL15, MRPL3, MRPL32, MRPL36, MRPS23, MTHFD1, MTHFD2, MYB, MYBL1, MYC, MYOF, NAA50, NBPF10, NBPF11,
NBPF15, NBPF20, NDUFAB1, NHERF1, NHP2, NIFK, NIP7, NME1, NME1-NME2, NOL11, NOLC1, NOP16, NOP56, NOP58, NOTCH2NLA, NPM1, NPY1R, NRIP1, NT5C2, NT5C3A, NUCLEOLIN, NUP107, NUP35, NXT1, ORC6,
OTUD6B, PAICS, PAPSS2, PCLAF, PCNA, PCP4, PFDN2, PGAM1, PGR, PHB1, PHLDA1, PIK3R1, PKIB, PLOD2, PMAIP1, PNPT1, PODXL, POLE3, POLR1G, PPIF, PPIL1, PRIM1, PRMT6, PRPF19, PRSS23,
PSMG1, PTDSS1, PTGES3, PTMA, PTMAP5, PTP4A2, PTRH2, PUS7, RAB31, RAD51C, RAMP3, RAN, RASGRP1, RBBP8, RFC4, RHOBTB3, RLN2, RMI2, RNASEH2A, RPF2, RPL12, RPL22L1, RPL27, RPL35, RPL4,
RPL7L1, RPL8, RPL9, RPP40, RPS2, RPS21, RPS26, RPS3, RPS6KB1, RPSA, RRP15, RRS1, RUVBL1, SAC3D1, SBDS, SEMA3C, SERBP1, SERF2, SERPINA3, SET, SETD1B, SETP4, SFXN2, SGK1, SIGLEC15,
SLBP, SLC16A6, SLC22A5, SLC24A3, SLC25A24, SLC25A5, SLC38A2, SLC39A6, SLC6A14, SLC7A5, SLIRP, SMIM15, SMS, SNHG1, SNHG15, SNHG16, SNHG6, SNORD104, SNRPA1, SNRPB, SNRPD1, SNRPG, SRM, SRP19, SRSF1,
SRSF2, SRSF7, SSB, STARD10, STARD7, STC2, SUCO, SULF2, SYNCRIP, SYTL5, TBCA, TCERG1, TFF1, TFRC, TIPARP, TIPIN, TMED8, TMEM135, TMEM138, TMEM164, TMEM192, TMEM64, TOMM5, TOMM6, TOP1,
TOPBP1, TPBG, TPD52L1, TRA2B, TST, TUBA1B, TUBB, TUBB4B, TXNDC5, UBA2, UBE2S, UBE2T, UCK2, UGCG, UGDH, UHRF1, UNG, UQCRFS1, USP1, UTP18, WDR12, WDR3, WDR43, WWP1, XBP1,
XPOT, YBX1, ZC3H15, ZMYND19, ZNF185, ZNF367, ZNF703, ZNG1A, ZNG1F

Down-regulated or lower (241):
ABCG2, ABRACL, ACADVL, ACSL3, ACTB, ACTG1, ADI1, AHRR, AKR1C3, ALDH1A3, AMOTL2, ANXA2, ANXA2P2, ANXA3, ANXA5, APOD, ARPC1B, ARPC3, ATOSA, ATOX1, ATP6AP1, ATP6V0E1, ATP9A, ATRAID, BAMBI,
BASP1, BCAS3, BEX3, BTG1, CAP1, CAPNS1, CBX6, CCNG1, CCNG2, CCNI, CD24, CD47, CD55, CD63, CDH3, CDK5RAP3, CDKN1B, CDKN2B, CEP15, CFL1, CIB1, CLIC1, CLIC3, CLU, CORO1B,
COX7A2, COX8A, CRYBG1, CSRP1, CSTA, CYP1A1, CYP1B1, DBI, DCAF6, DDIT4, DSP, DSTN, DYNC1I2, EEF1G, EFNA1, EIF3H, EPAS1, EPCAM, EPS8, ERMP1, ERP29, ESRP1, ETFA, FAM110C, FTH1,
FTH1P5, FTL, FXYD3, GABARAP, GABARAPL2, GNB2, GNG10, GOLPH3L, GPR137B, GPR160, GRB14, GSTM3, GTF2IP1, H1-2, H2AC19, H2AC6, H2BC21, H2BC5, HEBP2, HILPDA, HLA-A, HMOX1, HSPA1A, ID1, ID2,
ID3, IDH1, IFT20, IL1R1, INSIG1, IQGAP1, IRF2BPL, ITGAV, ITM2B, KDELR1, KRT80, KYNU, LASP1, LDOC1, LGALS1, LITAF, LOC728825, LRP11, LXN, LYPD6B, MAGED1, MAL2, MALAT1, MAP1LC3B, ME1,
METRNL, MFSD1, MGST1, MICU2, MIR21, MKNK2, MMADHC, MORF4, MORF4L1, MSX2, MT-ATP6, MT-CO1, MT-CO2, MT-ND2, MT-ND3, MT-ND4, MYL12A, MYL12B, MYO1B, NCOA3, NDUFB11, NDUFB5, NEAT1, NHSL3, NQO1,
NR3C1, NRAS, NTN4, OAT, OSR2, PABPC1, PABPC3, PDCD10, PDLIM1, PEBP1, PFDN5, PFN1, PFN2, PIGP, PIK3R3, PLEKHF2, PLK2, PMEPA1, PNPLA8, PNRC1, PPIC, PPP3CA, PPT1, PRKAR1A, PSAP,
PSMC6, PTRHD1, RAB11A, RAB13, RAB27B, RAB9A, REEP5, RND3, RPL21, RPL26, RPS27, RXRA, S100A10, S100A11, S100A13, S100A16, S100P, S1PR3, SACK1B, SAT1, SCCPDH, SCP2, SDCBP, SEMA4C, SERINC1,
SERINC5, SH3BGRL, SIDT1, SLC2A10, SLC35A1, SLC38A1, SQOR, SRP14, SRP9, SRSF5, ST8SIA4, TALDO1, TAX1BP3, TFPI, TIMP1, TKT, TLE1, TM9SF2, TMBIM6, TMEM14C, TMEM150C, TMSB10, TP53INP1, TRIM16, TRIQK,
TUBA1A, TUFT1, TXNRD1, UBB, UBC, UBL3, UCP2, UGT1A4, UQCRQ, USP11, VAMP8, WASHC3, YPEL5, YWHAZ, ZDHHC7, ZNF217
